Organism: Homo sapiens
Source: Harmonizome dataset LINCS L1000 CMAP Signatures of Differentially Expressed Genes for Small Molecules
Set type: small molecule perturbation
Association: gene-small molecule associations by differential expression of gene following small molecule perturbation
Measurement: gene expression by L1000 assay

Increased expression (19):
- 1060P11.3
- BEX1 (brain expressed X-linked 1)
- NT5E (5'-nucleotidase ecto)
- TSKU (tsukushi, small leucine rich proteoglycan)
- TXNIP (thioredoxin interacting protein)
- JUN (Jun proto-oncogene, AP-1 transcription factor subunit)
- IGFBP5 (insulin like growth factor binding protein 5)
- COL1A1 (collagen type I alpha 1 chain)
- SNHG32 (small nucleolar RNA host gene 32)
- SPP1 (secreted phosphoprotein 1)
- MMP9 (matrix metallopeptidase 9)
- NRN1 (neuritin 1)
- DDIT4 (DNA damage inducible transcript 4)
- IGFBP3 (insulin like growth factor binding protein 3)
- CEACAM6 (CEA cell adhesion molecule 6)
- LGALS3BP (galectin 3 binding protein)
- SERPINA1 (serpin family A member 1)
- MAPK13 (mitogen-activated protein kinase 13)
- TCEA2 (transcription elongation factor A2)

Decreased expression (8):
COL4A1 CSRP2 GMPR LPL MYB PODXL PRDX2 TMSB15A

Gene list: BRD-K27316855_1,25-DIHYDROXYVITAMIN D3_HCC515_24.0_h_1.0_um
